# Lack Nfatc1 Sumoylation Diseases GSE119313 1

Organism: Mus musculus
Source: Enrichr library RNAseq Automatic GEO Signatures Mouse
Set type: genes differentially expressed between conditions of a GEO RNA-seq study

Up-regulated or higher (250):
4930503L19Rik, 5730507C01Rik, 9930111J21Rik2, Abtb1, Abtb3, AC182748.3, Acsbg1, Aff3, Aipl1, Akna, Anapc7, Angptl2, Ankrd44, Apobec2, Arhgef18, Arl6ip1, Aspm, Atmin, Atp9b, Aurkb, AW146154, BC029214, Bicral, Birc2, CAAA01147332.1,
Camk2d, Camta2, Cask, Ccdc107, Ccdc28b, Ccn4, Ccndbp1, Cd200, Cd27, Cd3g, Cd5, Cd52, Cd84, Cd8a, Cd8b1, Cd96, Cdc25b, Cdc42se2, Celsr1, Cenpf, Cep44, Ckap5, Clybl, Cotl1, Crot,
Ctdsp1, Cxcr3, Ddit4, Depdc1b, Dnase1l3, Dusp2, Dym, Ech1, Ehmt2, Epc1, Epha3, Espn, Faah, Farp1, Filip1l, Fzr1, Gas2l3, Gimap5, Gm10132, GM10715, Gm13436, Gm13680, Gm14305, Gm14434, Gm20708,
Gm28437, Gm29094, Gm37515, Gm4204, Gm42927, Gm43540, Gm45038, Gm45208, Gm7331, Gm8369, Gmfg, Gpbp1l1, Gpr174, Gramd2b, H2-T11-ps, H2ax, H2bc12, HIST1H2AP, Ifi203, Ifi27l2a, Ifi47, Igfbp7, Ighv5-9, Ighv9-4, Igkv10-94,
Ikzf3, Inpp4b, Itga1, Itga4, Itgae, Itgb1, Itpripl2, Jakmip1, Jpt1, Kif11, Kif18b, Klf12, Kpna2, Lbh, Limk2, Lsp1, Lysmd4, Maf, Maml2, Mbnl1, Mid1, Mims2, Mphosph9, Mrgpre, Msi2,
Mterf1b, Mxd3, Mxd4, Myadm, Nanp, Naprt, Ncaph, Nccrp1, Nck1, Ngly1, Niban3, Nipal3, Nkg7, Nrp1, Nusap1, Osbpl2, Osbpl5, Osbpl7, Pcdhga8, Pdcd1, Pdcd4, Pde8a, Pdrg1, Pecam1, Phf2,
Plek, Ppic, Ppp1r9b, Ppp3cc, Prkca, Prkch, Psrc1, Ptger1, Ptpn6, Pxmp4, Qprt, R3hdm4, Rab11b, Rab11fip4, Rap1gap2, Rassf5, Rcbtb1, Rchy1, Rinl, Ripk3, Ripor2, Rnasel, Rnf167, Rnpepl1, Rpia,
S100a11, S100a4, Scart1, Senp7, Septin1, Setbp1, Setd2, Sgo2a, Sh3bgrl, Sidt1, Sla2, Slamf6, Slc36a4, Smco4, Snx2, Sostdc1, Spef1, Srbd1, Srp54b, Ssh1, St3gal6, Stard10, Stk17b, Stk38, Stx5a,
Sun2, Svbp, Tbc1d4, Thap3, Tiam1, Tle4, Tmem154, Tmem19, Tmem72, Tnfaip8l1, Tnfrsf22, Tnfrsf23, Tnfrsf25, Tnfrsf26, Tnfsf8, Tox, Trac, Trav14-3, Trav3-3, Trav7-2, Trav7d-4, Trbv23, Trir, Tspan32, Ubald2,
Ube2c, Usp20, Utrn, Vasp, Vill, Vps54, Wdr83, Xlr3a, Yipf2, Zdhhc20, Zfhx2, Zfp362, Zfp446, Zfp472, Zfp53, Zfp746, Zfp784, Zfp809, Zfp868, Zfp974, Zgpat, Zkscan6, Zswim8, Zxdc, Zyx

Down-regulated or lower (248):
Ctu1, Fpgs, Pla2g12a, Grwd1, Utf1, Golt1b, Cep85, Ppat, Carm1, Paqr9, Gm12715, B4galt4, Gnl3, Slc15a2, Socs5, Nolc1, Gm8730, Niban2, Syt13, Dysf, Tfrc, Hsd17b7, Cracd, Slc66a2, Myo19,
Tcp11l1, Aimp2, Cybb, Gm5913, Ctdsp2-ps, Gpx1, Wipi1, Pfkl, Nhsl2, Uqcrq, Cd5l, Crim1, Plod3, Desi1, Hmgcr, Csf3r, Slc29a1, Gm8935, Capn11, Rybp, Ccnyl1, Mettl13, Hdhd2, Ctss, Lif,
Wdr31, Ddx51, Lss, Cdv3, Abcg2, Larp4, Tgfbi, Igkv2-137, Gga2, Casp6, Ighv5-17, C6, Pkm, Spef2, Fmo1, Rrp1b, Erlin1, Fbf1, Creg1, Arhgap31, Mtg1, Prxl2b, Hsp90ab1, Man2a2, Phtf2,
Entpd4b, Jpt2, Plac8, Abca1, Cdyl2, Lrp8, Eif4a-ps4, Amd1, Rabggtb, Sp140l2, Cd276, Slc16a10, Wdr43, Rps2-ps10, Acp6, Prmt5, H2-DMb1, Ybx3, Kcnj16, Col14a1, Dnajb5, Themis2, Gpc1, Cdc6, Odc1,
Glo1, Lrrc25, Ifi44, Hk2, Marcks, Tmem254, Cpne8, Aldoa, Sqle, Pak1, Adgrg3, Ptms, Nampt, Gm4540, Nav1, Gm8399, Iars1, Ube2o, Slc31a1, Nufip1, GM10040, Mpo, Cd180, Elane, Gm43302,
Ctsg, Igsf6, Rab3gap1, Gm14292, 9430038I01Rik, Pirb, Camp, Zfp773, Ifi208, Ccdc102a, Ms4a3, Alad, Dhps, Nop14, Ifit3b, Fabp5, Cebpe, Tnfrsf21, Fcnb, Tsr1, Ptafr, Dclk1, Umps, Polr1a, Cdr2,
Cinp, Hk3, Adgrg5, Rnaseh2a, Fuom, Lmo4, Ccl3, Shmt1, Chchd4, Pgam1, Gm6139, Gcnt1, Mtcl2, Eif3b, Gm13394, Cdkn1a, P4ha2, Gaa, Mgam, Eif2s3y, Echs1, Prdm16, Chd9, Ctbp2, Marveld2,
Gm15542, Fads1, Rassf4, ADSS, Csprs, Prtn3, Sgip1, Muc20, Plpp3, Slc38a6, Syce1, Ero1a, Rbmxl1, Sigmar1, Deptor, Gm15429, Pus7, Tpd52, Noct, Slc16a1, GM21967, Gpr15, Ctsz, Gm6161, Oas1g,
Dcun1d4, Ermn, Gm2223, Gm6741, Tshz1, Pus1, Ighv2-6-8, Ddx3y, Ndrg1, Drg1, Ampd2, Prmt7, Prep, Fancm, Tubgcp2, Srm, Eef1e1, Utp14b, Vma12, Lyrm7, Ldha, Tspan4, Igkv5-48, Il1b, Eif5a, Nol11,
Chchd10, Setd6, Gm12537, Galk1, Treml2, Fcer1g, Ca12, Cnbd2, Gbp9, Igkv8-19, Atad3a, Bmp2k, Ifitm3, Tpi1, Lyplal1, Atp8b4, Gbp10, Myb, Dimt1, Nopchap1, GM9864, Laptm4a

Study: GSE119313
